Gene set: Oligodendrocyte Gene Markers PMID17151600
Species: Mus musculus
Database: Enrichr library HDSigDB Mouse 2021
Study: PMID:17151600
Set type: gene signatures collected for Huntington's disease research
Resource: https://www.hdinhd.org/

Genes (70):
- Slc48a1 (solute carrier family 48 (heme transporter), member 1)
- Pex2 (peroxisomal biogenesis factor 2)
- Opalin (oligodendrocytic myelin paranodal and inner loop protein)
- Cers2 (ceramide synthase 2)
- Map2k6 (mitogen-activated protein kinase kinase 6)
- Pcyt2 (phosphate cytidylyltransferase 2, ethanolamine)
- Cryab (crystallin, alpha B)
- Gje1 (gap junction protein, epsilon 1)
- Olig1 (oligodendrocyte transcription factor 1)
- Mal (myelin and lymphocyte protein, T cell differentiation protein)
- Myrf (myelin regulatory factor)
- Npc1 (NPC intracellular cholesterol transporter 1)
- Septin4 (septin 4)
- S100a16 (S100 calcium binding protein A16)
- Arhgef10 (Rho guanine nucleotide exchange factor 10)
- Mag (myelin-associated glycoprotein)
- Olig2 (oligodendrocyte transcription factor 2)
- Qdpr (quinoid dihydropteridine reductase)
- Hmgcs1 (3-hydroxy-3-methylglutaryl-Coenzyme A synthase 1)
- Gsn (gelsolin)
- Plekhg3 (pleckstrin homology and RhoGEF domain containing G3)
- Sox10 (SRY (sex determining region Y)-box 10)
- Taldo1 (transaldolase 1)
- Cnp (2',3'-cyclic nucleotide 3' phosphodiesterase)
- Ttyh2 (tweety family member 2)
- Frmd4b (FERM domain containing 4B)
- Ccp110 (centriolar coiled coil protein 110)
- Hcn2 (hyperpolarization-activated, cyclic nucleotide-gated K+ 2)
- Csrp1 (cysteine and glycine-rich protein 1)
- Apod (apolipoprotein D)
- Cd81 (CD81 antigen)
- Fabp5 (fatty acid binding protein 5, epidermal)
- Pacs2 (phosphofurin acidic cluster sorting protein 2)
- Mtrr (5-methyltetrahydrofolate-homocysteine methyltransferase reductase)
- Slc44a1 (solute carrier family 44, member 1)
- Gltp (glycolipid transfer protein)
- Selenop (selenoprotein P)
- Mcam (melanoma cell adhesion molecule)
- Gpr37 (G protein-coupled receptor 37)
- Tmbim6 (transmembrane BAX inhibitor motif containing 6)
- Rnf13 (ring finger protein 13)
- Anln (anillin, actin binding protein)
- Ptgds (prostaglandin D2 synthase (brain))
- Eef2 (eukaryotic translation elongation factor 2)
- Gatm (glycine amidinotransferase (L-arginine:glycine amidinotransferase))
- Sgk1 (serum/glucocorticoid regulated kinase 1)
- Ndrg1 (N-myc downstream regulated gene 1)
- Nrbp2 (nuclear receptor binding protein 2)
- Mbp (myelin basic protein)
- Fa2h (fatty acid 2-hydroxylase)
- Plekhb1 (pleckstrin homology domain containing B1)
- Gjb1 (gap junction protein, beta 1)
- Clic4 (chloride intracellular channel 4)
- Tmem278 (transmembrane protein 278)
- Syt11 (synaptotagmin XI)
- Mobp (myelin-associated oligodendrocytic basic protein)
- Aatk (apoptosis-associated tyrosine kinase)
- Tmem63a (transmembrane protein 63a)
- Tspan2 (tetraspanin 2)
- S1pr5 (sphingosine-1-phosphate receptor 5)
- Mog (myelin oligodendrocyte glycoprotein)
- Arrdc3 (arrestin domain containing 3)
- Cntn2 (contactin 2)
- Daam2 (dishevelled associated activator of morphogenesis 2)
- Omg (oligodendrocyte myelin glycoprotein)
- Abca2 (ATP-binding cassette, sub-family A member 2)
- Ermn (ermin, ERM-like protein)
- Actc1 (actin, alpha, cardiac muscle 1)
- Serinc5 (serine incorporator 5)
- Tppp3 (tubulin polymerization-promoting protein family member 3)
